# LJP009 PC3 24H-KIN001-220-3.33

Organism: Homo sapiens
Source: Enrichr library LINCS L1000 Chem Pert
Set type: genes differentially expressed after treatment with a drug or compound
Resource: https://clue.io/

Up-regulated or higher (32):
- AZU1 (azurocidin 1)
- C1R (complement C1r)
- CDC27 (cell division cycle 27)
- CLC (Charcot-Leyden crystal galectin)
- COTL1 (coactosin like F-actin binding protein 1)
- CXCL12 (C-X-C motif chemokine ligand 12)
- DEFA4 (defensin alpha 4)
- EFEMP1 (EGF-like fibulin extracellular matrix protein 1)
- ELANE (elastase, neutrophil expressed)
- ELAVL1 (ELAV like RNA binding protein 1)
- FAM117A (family with sequence similarity 117 member A)
- GALNT3 (polypeptide N-acetylgalactosaminyltransferase 3)
- HHEX (hematopoietically expressed homeobox)
- IGFBP5 (insulin like growth factor binding protein 5)
- IGHM (immunoglobulin heavy constant mu)
- KLF2 (KLF transcription factor 2)
- LTF (lactotransferrin)
- MYBL1 (MYB proto-oncogene like 1)
- NCK2 (NCK adaptor protein 2)
- NR4A2 (nuclear receptor subfamily 4 group A member 2)
- PCDH9 (protocadherin 9)
- PRDX2 (peroxiredoxin 2)
- PTGDS (prostaglandin D2 synthase)
- SCRN1 (secernin 1)
- SRGN (serglycin)
- STOM (stomatin)
- TARP (TCR gamma alternate reading frame protein)
- TRAC (T cell receptor alpha constant)
- TRD (T cell receptor delta locus)
- TXNIP (thioredoxin interacting protein)
- UGCG (UDP-glucose ceramide glucosyltransferase)
- XIST (X inactive specific transcript)

Down-regulated or lower (48):
- ABLIM1 (actin binding LIM protein 1)
- AKR1C3 (aldo-keto reductase family 1 member C3)
- CDC42EP3 (CDC42 effector protein 3)
- CDC42EP4 (CDC42 effector protein 4)
- COL3A1 (collagen type III alpha 1 chain)
- CRIP1 (cysteine rich protein 1)
- CTNND1 (catenin delta 1)
- DACH1 (dachshund family transcription factor 1)
- DDX3Y (DEAD-box helicase 3 Y-linked)
- EGLN3 (egl-9 family hypoxia inducible factor 3)
- EIF1AY (eukaryotic translation initiation factor 1A Y-linked)
- EPS8 (EGFR pathway substrate 8, signaling adaptor)
- FASTKD5 (FASTK mitochondrial RNA regulator 5)
- FXYD3 (FXYD domain containing ion transport regulator 3)
- HPGD (15-hydroxyprostaglandin dehydrogenase)
- ID1 (inhibitor of DNA binding 1)
- IFI27 (interferon alpha inducible protein 27)
- KDM5D (lysine demethylase 5D)
- KRT17 (keratin 17)
- KRT5 (keratin 5)
- LGALS2 (galectin 2)
- LUM (lumican)
- MMP11 (matrix metallopeptidase 11)
- MTMR11 (myotubularin related protein 11)
- MUC16 (mucin 16, cell surface associated)
- MUC4 (mucin 4, cell surface associated)
- NEDD9 (neural precursor cell expressed, developmentally down-regulated 9)
- NRIP1 (nuclear receptor interacting protein 1)
- PAK1 (p21 (RAC1) activated kinase 1)
- PI3 (peptidase inhibitor 3)
- PSMB8 (proteasome 20S subunit beta 8)
- PTN (pleiotrophin)
- RIN2 (Ras and Rab interactor 2)
- RPS4Y1 (ribosomal protein S4 Y-linked 1)
- RTN2 (reticulon 2)
- S100A2 (S100 calcium binding protein A2)
- SCGB2A1 (secretoglobin family 2A member 1)
- SCGB2A2 (secretoglobin family 2A member 2)
- SEMA5A (semaphorin 5A)
- SERPINB2 (serpin family B member 2)
- SLPI (secretory leukocyte peptidase inhibitor)
- SOX4 (SRY-box transcription factor 4)
- SPAG4 (sperm associated antigen 4)
- TM4SF1 (transmembrane 4 L six family member 1)
- TNFRSF21 (TNF receptor superfamily member 21)
- TSPAN8 (tetraspanin 8)
- UGT2B28 (UDP glucuronosyltransferase family 2 member B28)
- ZNF185 (zinc finger protein 185 with LIM domain)
